MGS49 Human skel muscle DMD v ctl PMID 11121445
Homo sapiens, Enrichr library SysMyo Muscle Gene Sets

Study: PMID:11121445
Set type: genes differentially expressed in disease samples or models against controls
Resource: http://sys-myo.rhcloud.com/

Down-regulated or lower (39):
ACO2, ADCY2, ALDH2, CA2, CAMK2G, COX17, COX5A, COX7B, CRYM, DECR1, DMAC2L, ECI1, ETFDH, FKBP5, GAMT, GOT1, GOT2, HYAL1, LPIN1, LPL, MAOB, MAPK12, MAPKAPK3, MED21, MN1,
MRPL19, NDUFS8, P2RY2, PHKA1, POLR2J, PPP1R1A, PTPN3, RAB5IF, SGCA, SNTA1, SUCLG1, TSPAN8, UQCRC1, ZNF91
